Epirubicin (hydrochloride)_SW1417
Homo sapiens, Harmonizome dataset Tahoe Therapeutics Tahoe 100M Perturbation Atlas

Epirubicin (hydrochloride) perturbation in SW1417 cell line (Tahoe Therapeutics)

Set type: drug perturbation
Association: gene-drug perturbation associations by differential expression of gene following drug perturbation
Measurement: gene expression by RNA-seq

Increased expression (100):
FTH1, SEMA3B, PPP1R15A, RPS6, HSPA8, VGF, UBE2C, HSP90AB1, GAPDH, BHLHE40, CCNL1, SLC20A1, RPL4, DYRK1A, EEF1A1, FLNA, ZFAND3, EEF2, LENG8, SDC4, PABPC1, ZNF292, LUC7L3, EIF1, TRA2A,
RPL18, IFRD1, PCBP2, ARID4B, SRPK2, EEF1G, ARHGAP32, RPS2, PTPRJ, ARL8B, VMP1, CTNNA1, ABTB2, CAPN5, RPS12, ANKRD11, AKAP12, TNIP1, BCLAF1, RBM39, KIAA1671, SRRM2, TUBA1B, KDM3A, WAC,
SPATS2L, LSR, SMAD3, PRRC2B, EIF4H, EGR1, LMTK2, NCOA3, GADD45B, RNF145, WNK1, ANKZF1, MAT2A, TMA7, PGAM4, SLCO4A1, TIAL1, EWSR1, BAZ2A, ZC3HAV1, SRRM1, MXD1, RIOK3, MYO10, NDRG1,
PSME2, NFE2L1, HMGN2, CTNNB1, USP3, SFTPA2, SLC7A5, SSR3, OAS3, ERRFI1, TGM2, RPS17, CLDN4, CTBP2, EZH2, MACF1, HNRNPA1, CCNY, SMURF1, RPS3, ETS2, IPO7, MYO18A, KDM5C, CD74

Decreased expression (100):
- DCBLD2 (discoidin, CUB and LCCL domain containing 2)
- STT3B (STT3 oligosaccharyltransferase complex catalytic subunit B)
- MAML2 (mastermind like transcriptional coactivator 2)
- CDC42BPA (CDC42 binding protein kinase alpha)
- ACTN4 (actinin alpha 4)
- PTMA (prothymosin alpha)
- CANX (calnexin)
- KDM7A (lysine demethylase 7A)
- HSP90B1 (heat shock protein 90 beta family member 1)
- FAT1 (FAT atypical cadherin 1)
- YWHAZ (tyrosine 3-monooxygenase/tryptophan 5-monooxygenase activation protein zeta)
- GOLGA4 (golgin A4)
- EPCAM (epithelial cell adhesion molecule)
- HSPD1 (heat shock protein family D (Hsp60) member 1)
- GFPT1 (glutamine--fructose-6-phosphate transaminase 1)
- ADNP (activity dependent neuroprotector homeobox)
- NFAT5 (nuclear factor of activated T cells 5)
- ITGB1 (integrin subunit beta 1)
- RNF43 (ring finger protein 43)
- NCEH1 (neutral cholesterol ester hydrolase 1)
- ANKHD1 (ankyrin repeat and KH domain containing 1)
- CALU (calumenin)
- ROCK2 (Rho associated coiled-coil containing protein kinase 2)
- MACC1 (MET transcriptional regulator MACC1)
- PKP4 (plakophilin 4)
- CD46 (CD46 molecule)
- CST3 (cystatin C)
- RAD21 (RAD21 cohesin complex component)
- PDIA3 (protein disulfide isomerase family A member 3)
- HNRNPA2B1 (heterogeneous nuclear ribonucleoprotein A2/B1)
- USP34 (ubiquitin specific peptidase 34)
- TPM4 (tropomyosin 4)
- CEMIP (cell migration inducing hyaluronidase 1)
- RPL35A (ribosomal protein L35a)
- ARHGAP5 (Rho GTPase activating protein 5)
- TBL1XR1 (TBL1X/Y related 1)
- GSK3B (glycogen synthase kinase 3 beta)
- SDK1 (sidekick cell adhesion molecule 1)
- RPL23 (ribosomal protein L23)
- MBNL1 (muscleblind like splicing regulator 1)
- IMMP2L (inner mitochondrial membrane peptidase subunit 2)
- RPS21 (ribosomal protein S21)
- PPDPF (pancreatic progenitor cell differentiation and proliferation factor)
- CCND1 (cyclin D1)
- SLC12A2 (solute carrier family 12 member 2)
- STK4 (serine/threonine kinase 4)
- PHF14 (PHD finger protein 14)
- GPSM2 (G protein signaling modulator 2)
- CDCP1 (CUB domain containing protein 1)
- HM13 (histocompatibility minor 13)
- ESYT2 (extended synaptotagmin 2)
- RAB7A (RAB7A, member RAS oncogene family)
- SNTB1 (syntrophin beta 1)
- HNRNPU (heterogeneous nuclear ribonucleoprotein U)
- CENPF (centromere protein F)
- TMSB10 (thymosin beta 10)
- LRPPRC (leucine rich pentatricopeptide repeat containing)
- EPS8 (EGFR pathway substrate 8, signaling adaptor)
- SMURF2 (SMAD specific E3 ubiquitin protein ligase 2)
- CTDSPL (CTD small phosphatase like)
- PERP (p53 apoptosis effector related to PMP22)
- TNFRSF21 (TNF receptor superfamily member 21)
- SOX4 (SRY-box transcription factor 4)
- RPS24 (ribosomal protein S24)
- EHBP1 (EH domain binding protein 1)
- ARL6IP1 (ARL6 interacting reticulophagy regulator 1)
- LDHA (lactate dehydrogenase A)
- PMEPA1 (prostate transmembrane protein, androgen induced 1)
- CDK13 (cyclin dependent kinase 13)
- IRF2BP2 (interferon regulatory factor 2 binding protein 2)
- ANXA2 (annexin A2)
- TAS2R14 (taste 2 receptor member 14)
- KRT18 (keratin 18)
- SLC20A2 (solute carrier family 20 member 2)
- DIAPH1 (diaphanous related formin 1)
- APLP2 (amyloid beta precursor like protein 2)
- P4HB (prolyl 4-hydroxylase subunit beta)
- DACH1 (dachshund family transcription factor 1)
- DSCAM (DS cell adhesion molecule)
- NRF1 (nuclear respiratory factor 1)
- COPB2 (coat protein complex I subunit beta 2)
- TPT1 (tumor protein, translationally-controlled 1)
- PLSCR1 (phospholipid scramblase 1)
- SVIL (supervillin)
- ITGA6 (integrin subunit alpha 6)
- NEBL (nebulette)
- BCL2L1 (BCL2 like 1)
- ZMYND8 (zinc finger MYND-type containing 8)
- ZBTB20 (zinc finger and BTB domain containing 20)
- SMC4 (structural maintenance of chromosomes 4)
- PCSK5 (proprotein convertase subtilisin/kexin type 5)
- PTEN (phosphatase and tensin homolog)
- VCL (vinculin)
- FAM3C (FAM3 metabolism regulating signaling molecule C)
- POTEF (POTE ankyrin domain family member F)
- UBAP2 (ubiquitin associated protein 2)
- UBP1 (upstream binding protein 1)
- XRN2 (5'-3' exoribonuclease 2)
- TLK1 (tousled like kinase 1)
- BPTF (bromodomain PHD finger transcription factor)
